Gene list: LJP009 HA1E 24H-PF-3758309-0.37
Species: Homo sapiens
Database: Enrichr library LINCS L1000 Chem Pert
Set type: genes differentially expressed after treatment with a drug or compound
Resource: https://clue.io/

Up-regulated or higher (48):
CD52 ANKRD10 FABP4 TXN ZNF586 PRPF4 HPGD ANXA1 CLU MAOB MAST2 KRT15 CSF2RB RANBP9 MTCL1 SYNM GPRC5A ABCC3 MGLL PLAAT3 HTATIP2 FEZ2 TFAP2A HACD2 STOM
H1-2 EPN2 H2AC6 MYBL1 H2BC12L TOB1 H2BC9 NFIB HSPA1A NEBL DSTN SLC47A1 H2BC5 GAPVD1 H2BC12 HOXC6 STXBP1 IFRD2 POSTN GDF15 H2BC6 PAPSS2 H2BC7

Down-regulated or lower (69):
- LMO4 (LIM domain only 4)
- WT1 (WT1 transcription factor)
- SERPINE1 (serpin family E member 1)
- KDELR3 (KDEL endoplasmic reticulum protein retention receptor 3)
- MYC (MYC proto-oncogene, bHLH transcription factor)
- ADAMTS1 (ADAM metallopeptidase with thrombospondin type 1 motif 1)
- COPS7A (COP9 signalosome subunit 7A)
- CYTH1 (cytohesin 1)
- GUCY1B1 (guanylate cyclase 1 soluble subunit beta 1)
- TUBB (tubulin beta class I)
- CBS (cystathionine beta-synthase)
- XBP1 (X-box binding protein 1)
- TMSB15A (thymosin beta 15A)
- QPRT (quinolinate phosphoribosyltransferase)
- TACSTD2 (tumor associated calcium signal transducer 2)
- CXCL8 (C-X-C motif chemokine ligand 8)
- CADM1 (cell adhesion molecule 1)
- CDK4 (cyclin dependent kinase 4)
- IFI27 (interferon alpha inducible protein 27)
- WFDC2 (WAP four-disulfide core domain 2)
- HSPA2 (heat shock protein family A (Hsp70) member 2)
- IGL (immunoglobulin lambda locus)
- ALDOA (aldolase, fructose-bisphosphate A)
- RNF130 (ring finger protein 130)
- PCCB (propionyl-CoA carboxylase subunit beta)
- CTSH (cathepsin H)
- IGHD (immunoglobulin heavy constant delta)
- LOC100505650
- SPON1 (spondin 1)
- DLK1 (delta like non-canonical Notch ligand 1)
- THBS2 (thrombospondin 2)
- MOK (MOK protein kinase)
- IGHM (immunoglobulin heavy constant mu)
- CD74 (CD74 molecule)
- CKAP4 (cytoskeleton associated protein 4)
- SERPINB2 (serpin family B member 2)
- PFN2 (profilin 2)
- MYH10 (myosin heavy chain 10)
- MX1 (MX dynamin like GTPase 1)
- CD69 (CD69 molecule)
- CLEC2B (C-type lectin domain family 2 member B)
- POU2AF1 (POU class 2 homeobox associating factor 1)
- LGALS3BP (galectin 3 binding protein)
- BDH1 (3-hydroxybutyrate dehydrogenase 1)
- PSMD4 (proteasome 26S subunit ubiquitin receptor, non-ATPase 4)
- FKBP11 (FKBP prolyl isomerase 11)
- ALDH2 (aldehyde dehydrogenase 2 family member)
- PHGDH (phosphoglycerate dehydrogenase)
- HMGCS1 (3-hydroxy-3-methylglutaryl-CoA synthase 1)
- IGFBP3 (insulin like growth factor binding protein 3)
- C3 (complement C3)
- CP (ceruloplasmin)
- BACE2 (beta-secretase 2)
- PRSS2 (serine protease 2)
- MEIS1 (Meis homeobox 1)
- CDC45 (cell division cycle 45)
- LTF (lactotransferrin)
- JCHAIN (joining chain of multimeric IgA and IgM)
- CD14 (CD14 molecule)
- ARMCX2 (armadillo repeat containing X-linked 2)
- PYCR1 (pyrroline-5-carboxylate reductase 1)
- LCN2 (lipocalin 2)
- GBP1 (guanylate binding protein 1)
- RGS1 (regulator of G protein signaling 1)
- CFB (complement factor B)
- VTCN1 (V-set domain containing T cell activation inhibitor 1)
- RNASE1 (ribonuclease A family member 1, pancreatic)
- CA2 (carbonic anhydrase 2)
- STMN1 (stathmin 1)
